Gene set: LJP006 PC3 24H-linifanib-10
Species: Homo sapiens
Database: Enrichr library LINCS L1000 Chem Pert
Set type: genes differentially expressed after treatment with a drug or compound
Resource: https://clue.io/

Up-regulated or higher (107):
- ABI1 (abl interactor 1)
- ALDOC (aldolase, fructose-bisphosphate C)
- ASNS (asparagine synthetase (glutamine-hydrolyzing))
- ATF3 (activating transcription factor 3)
- ATP2A2 (ATPase sarcoplasmic/endoplasmic reticulum Ca2+ transporting 2)
- ATP6V0B (ATPase H+ transporting V0 subunit b)
- AUTS2 (activator of transcription and developmental regulator AUTS2)
- BCAP31 (B cell receptor associated protein 31)
- BCAT1 (branched chain amino acid transaminase 1)
- CCNA1 (cyclin A1)
- CD59 (CD59 molecule (CD59 blood group))
- CDKN1A (cyclin dependent kinase inhibitor 1A)
- CHSY1 (chondroitin sulfate synthase 1)
- CLU (clusterin)
- CNOT4 (CCR4-NOT transcription complex subunit 4)
- COASY (Coenzyme A synthase)
- CSRP1 (cysteine and glycine rich protein 1)
- CX3CL1 (C-X3-C motif chemokine ligand 1)
- CXCL2 (C-X-C motif chemokine ligand 2)
- CXCL3 (C-X-C motif chemokine ligand 3)
- DDIT4 (DNA damage inducible transcript 4)
- DNM1L (dynamin 1L)
- DNTT (DNA nucleotidylexotransferase)
- EDN1 (endothelin 1)
- EDN3 (endothelin 3)
- ENPP2 (ectonucleotide pyrophosphatase/phosphodiesterase 2)
- ETS2 (ETS proto-oncogene 2, transcription factor)
- F2RL1 (F2R like trypsin receptor 1)
- FAM171A1 (family with sequence similarity 171 member A1)
- FGF13 (fibroblast growth factor 13)
- GADD45B (growth arrest and DNA damage inducible beta)
- GARS1 (glycyl-tRNA synthetase 1)
- GCH1 (GTP cyclohydrolase 1)
- GLUD1 (glutamate dehydrogenase 1)
- GM2A (ganglioside GM2 activator)
- GNPTAB (N-acetylglucosamine-1-phosphate transferase subunits alpha and beta)
- GUCY1A1 (guanylate cyclase 1 soluble subunit alpha 1)
- HERPUD1 (homocysteine inducible ER protein with ubiquitin like domain 1)
- HK2 (hexokinase 2)
- HLA-E (major histocompatibility complex, class I, E)
- HMGCS1 (3-hydroxy-3-methylglutaryl-CoA synthase 1)
- HSP90B1 (heat shock protein 90 beta family member 1)
- HYOU1 (hypoxia up-regulated 1)
- IDS (iduronate 2-sulfatase)
- IFITM1 (interferon induced transmembrane protein 1)
- IGFBP3 (insulin like growth factor binding protein 3)
- IGFBP5 (insulin like growth factor binding protein 5)
- IGLL1 (immunoglobulin lambda like polypeptide 1)
- IL1R1 (interleukin 1 receptor type 1)
- JAG1 (jagged canonical Notch ligand 1)
- KRT23 (keratin 23)
- LARP6 (La ribonucleoprotein 6, translational regulator)
- LEF1 (lymphoid enhancer binding factor 1)
- LTBP1 (latent transforming growth factor beta binding protein 1)
- MAFF (MAF bZIP transcription factor F)
- MAP1LC3B (microtubule associated protein 1 light chain 3 beta)
- MARS1 (methionyl-tRNA synthetase 1)
- MMP7 (matrix metallopeptidase 7)
- MPPED2 (metallophosphoesterase domain containing 2)
- MSX1 (msh homeobox 1)
- MT1F (metallothionein 1F)
- MT1G (metallothionein 1G)
- MT1H (metallothionein 1H)
- MT1HL1 (metallothionein 1H like 1)
- MT1X (metallothionein 1X)
- MTUS1 (microtubule associated scaffold protein 1)
- MYC (MYC proto-oncogene, bHLH transcription factor)
- NDRG1 (N-myc downstream regulated 1)
- PBXIP1 (PBX homeobox interacting protein 1)
- PDIA3 (protein disulfide isomerase family A member 3)
- PDLIM5 (PDZ and LIM domain 5)
- PEBP1 (phosphatidylethanolamine binding protein 1)
- PFKFB3 (6-phosphofructo-2-kinase/fructose-2,6-biphosphatase 3)
- PITRM1 (pitrilysin metallopeptidase 1)
- PMEPA1 (prostate transmembrane protein, androgen induced 1)
- PNMA8A (PNMA family member 8A)
- PPARD (peroxisome proliferator activated receptor delta)
- PTGS2 (prostaglandin-endoperoxide synthase 2)
- RARRES1 (retinoic acid receptor responder 1)
- RCAN1 (regulator of calcineurin 1)
- RLF (RLF zinc finger)
- SCGB1D2 (secretoglobin family 1D member 2)
- SCGB2A1 (secretoglobin family 2A member 1)
- SCGB2A2 (secretoglobin family 2A member 2)
- SELENOP (selenoprotein P)
- SERINC5 (serine incorporator 5)
- SHC1 (SHC adaptor protein 1)
- SLC26A2 (solute carrier family 26 member 2)
- SLC2A3 (solute carrier family 2 member 3)
- SLC39A14 (solute carrier family 39 member 14)
- SLC7A1 (solute carrier family 7 member 1)
- SOX17 (SRY-box transcription factor 17)
- STC1 (stanniocalcin 1)
- STK38L (serine/threonine kinase 38 like)
- STOM (stomatin)
- TAP1 (transporter 1, ATP binding cassette subfamily B member)
- TCEA2 (transcription elongation factor A2)
- TGFB3 (transforming growth factor beta 3)
- TMEM47 (transmembrane protein 47)
- TNIP1 (TNFAIP3 interacting protein 1)
- TSPAN13 (tetraspanin 13)
- TXNIP (thioredoxin interacting protein)
- VGLL1 (vestigial like family member 1)
- VWF (von Willebrand factor)
- WFDC2 (WAP four-disulfide core domain 2)
- WIF1 (Wnt inhibitory factor 1)
- ZFP36L2 (ZFP36 like 2 zinc finger CCCH-type)

Down-regulated or lower (109):
- COA3 (cytochrome c oxidase assembly factor 3)
- NQO1 (NAD(P)H quinone dehydrogenase 1)
- SCD (stearoyl-CoA desaturase)
- AHNAK2 (AHNAK nucleoprotein 2)
- MSRB1 (methionine sulfoxide reductase B1)
- SNX10 (sorting nexin 10)
- RNASE6 (ribonuclease A family member 6)
- RIDA (reactive intermediate imine deaminase A)
- PDZK1IP1 (PDZK1 interacting protein 1)
- ETV1 (ETS variant transcription factor 1)
- AURKB (aurora kinase B)
- SKAP2 (src kinase associated phosphoprotein 2)
- ZWINT (ZW10 interacting kinetochore protein)
- CCND1 (cyclin D1)
- AKR1C2 (aldo-keto reductase family 1 member C2)
- ASCL1 (achaete-scute family bHLH transcription factor 1)
- GALE (UDP-galactose-4-epimerase)
- RAB13 (RAB13, member RAS oncogene family)
- CTSK (cathepsin K)
- NR2F1 (nuclear receptor subfamily 2 group F member 1)
- IGFBP4 (insulin like growth factor binding protein 4)
- PSRC1 (proline and serine rich coiled-coil 1)
- FXYD3 (FXYD domain containing ion transport regulator 3)
- UCP2 (uncoupling protein 2)
- PLAU (plasminogen activator, urokinase)
- TPSAB1 (tryptase alpha/beta 1)
- DDX17 (DEAD-box helicase 17)
- MRPL12 (mitochondrial ribosomal protein L12)
- PFN2 (profilin 2)
- LYPD1 (LY6/PLAUR domain containing 1)
- MARCKS (myristoylated alanine rich protein kinase C substrate)
- HDAC6 (histone deacetylase 6)
- SUCLG2 (succinate-CoA ligase GDP-forming subunit beta)
- FBXO9 (F-box protein 9)
- AKR1C1 (aldo-keto reductase family 1 member C1)
- NAT1 (N-acetyltransferase 1)
- DCN (decorin)
- ETFB (electron transfer flavoprotein subunit beta)
- CEP55 (centrosomal protein 55)
- ZBED5 (zinc finger BED-type containing 5)
- CIT (citron rho-interacting serine/threonine kinase)
- CYP1B1 (cytochrome P450 family 1 subfamily B member 1)
- POLR2I (RNA polymerase II subunit I)
- UCHL1 (ubiquitin C-terminal hydrolase L1)
- TPSB2 (tryptase beta 2)
- OAS1 (2'-5'-oligoadenylate synthetase 1)
- AOC1 (amine oxidase copper containing 1)
- MMP3 (matrix metallopeptidase 3)
- CYCS (cytochrome c, somatic)
- HNRNPH1 (heterogeneous nuclear ribonucleoprotein H1)
- RAD54B (RAD54 homolog B)
- ANXA2 (annexin A2)
- UQCRB (ubiquinol-cytochrome c reductase binding protein)
- IL1B (interleukin 1 beta)
- AZGP1 (alpha-2-glycoprotein 1, zinc-binding)
- RNASEH2A (ribonuclease H2 subunit A)
- ARMCX2 (armadillo repeat containing X-linked 2)
- CLEC2B (C-type lectin domain family 2 member B)
- RHOBTB3 (Rho related BTB domain containing 3)
- FEN1 (flap structure-specific endonuclease 1)
- RRM2 (ribonucleotide reductase regulatory subunit M2)
- TIMP3 (TIMP metallopeptidase inhibitor 3)
- DPYSL3 (dihydropyrimidinase like 3)
- PCLAF (PCNA clamp associated factor)
- SNRNP25 (small nuclear ribonucleoprotein U11/U12 subunit 25)
- MCM7 (minichromosome maintenance complex component 7)
- PRUNE2 (prune homolog 2 with BCH domain)
- KRT13 (keratin 13)
- HNMT (histamine N-methyltransferase)
- BPIFA1 (BPI fold containing family A member 1)
- FZD7 (frizzled class receptor 7)
- RPA3 (replication protein A3)
- ABCA1 (ATP binding cassette subfamily A member 1)
- ASF1B (anti-silencing function 1B histone chaperone)
- KIF14 (kinesin family member 14)
- ELN (elastin)
- LOXL1 (lysyl oxidase like 1)
- S100A2 (S100 calcium binding protein A2)
- FCGR3B (Fc gamma receptor IIIb)
- NIPSNAP1 (nipsnap homolog 1)
- MMP1 (matrix metallopeptidase 1)
- PBK (PDZ binding kinase)
- SPDL1 (spindle apparatus coiled-coil protein 1)
- DENND2D (DENN domain containing 2D)
- MAD2L1 (mitotic arrest deficient 2 like 1)
- COG4 (component of oligomeric golgi complex 4)
- ARFIP2 (ARF interacting protein 2)
- NEAT1 (nuclear paraspeckle assembly transcript 1)
- CCNE2 (cyclin E2)
- MTERF3 (mitochondrial transcription termination factor 3)
- SERPINE2 (serpin family E member 2)
- BEX3 (brain expressed X-linked 3)
- LAPTM4B (lysosomal protein transmembrane 4 beta)
- GSTZ1 (glutathione S-transferase zeta 1)
- CCL4 (C-C motif chemokine ligand 4)
- CCNA2 (cyclin A2)
- ASPM (assembly factor for spindle microtubules)
- FAH (fumarylacetoacetate hydrolase)
- BASP1 (brain abundant membrane attached signal protein 1)
- TCEAL9 (transcription elongation factor A like 9)
- TAF10 (TATA-box binding protein associated factor 10)
- SNF8 (SNF8 subunit of ESCRT-II)
- IDH2 (isocitrate dehydrogenase (NADP(+)) 2)
- SMC4 (structural maintenance of chromosomes 4)
- HPGD (15-hydroxyprostaglandin dehydrogenase)
- KRT19 (keratin 19)
- C1S (complement C1s)
- MSMB (microseminoprotein beta)
- C1R (complement C1r)
